Organism: Homo sapiens
Source: Enrichr library RNAseq Automatic GEO Signatures Human
Set type: genes differentially expressed between conditions of a GEO RNA-seq study

Up-regulated or higher (250):
ABCA1, ABCG1, ACSS1, ADH6, ADORA3, ADRA1B, ADRB2, AL513122.1, ALDH6A1, ALOX5, ANAPC16, ANG, AOX1, APOB, APOL3, APOLD1, ARHGEF19, ARRDC2, ASCC1, BEST2, BFAR, BMP4, BNIP3, C1orf162, C3AR1,
C9orf152, CACNA1I, CARD6, CASTOR1, CCBE1, CCDC69, CCND3, CCNI, CD163, CD1E, CD53, CD93, CFP, CH17-431G21.1, CHRNA9, CHST1, CHST7, CLDN5, CLEC4E, CNR1, CORO6, CPT1A, CREBL2, CTC-575D19.1, CXCR4,
CYP1A1, CYP3A4, CYP4B1, DAZAP2, DCXR, DDIT4, DKK1, DOC2B, ECE1, EDN1, EDN2, EFHD1, EPGN, ETNK2, FAM107A, FAXDC2, FBLN5, FBXO17, FBXO31, FCGR2A, FCGR2B, FGR, FLRT3, FNTB, FOSL2,
FOXO3, FRAS1, FST, GABARAPL1, GADD45B, GALNT15, GCNT1, GGT5, GIMAP1, GIMAP7, GLRX, GMNN, GPD1L, GPR146, GPX3, GSTM3, HCLS1, HOXB6, HSD17B11, IDO1, IGHG1, IGKC, IGKV3-20, IGKV4-1, IGLC1,
IGSF21, IL1R1, IL1R2, IL7R, IP6K3, ITGA5, JADE2, KLF11, LAMA2, LAMB1, LAMC1, LATS2, LDLRAD3, LEPROT, LGI4, LHX6, LRRC2, MANBA, MAOA, MERTK, MFSD1, MMGT1, MRPL45, MS4A4A, MSMB,
MT1E, MT1M, MT2A, MT4, MTCO1P40, MTCO3P22, MTND1P11, MTND1P23, MTND4P12, MTRNR2L1, MTRNR2L10, MTRNR2L11, MTRNR2L12, MTRNR2L13, MTRNR2L3, MTRNR2L4, MTRNR2L6, MTRNR2L7, MTRNR2L8, MXRA7, MYCL, NAAA, NID1, NKD1, NLGN4X,
NLRC4, NPTX2, NUDT16, NUPR1, OR7A5, OR7C1, P3H2, PAPLN, PAPSS2, PCDH20, PCOLCE2, PDCD1LG2, PDE2A, PECAM1, PHC2, PIK3IP1, PIK3R5, PIP4K2A, PLIN2, PLPP1, PNMT, PRELP, PRG4, PRKAB2, PSPHP1,
PTK2B, PTTG1IP, PXN, RAB31, RAMP2, RASL11A, RASSF4, RCSD1, RHOU, RIN2, RIPOR3, RNASE6, RNF130, RP11-1113L8.6, RP3-340B19.5, RPS6KA2, RRAD, RRAGD, S1PR1, SAMHD1, SCPEP1, SERPINA3, SERPINA5, SERPINE1, SERPINF2,
SERPING1, SESN1, SHISA6, SIGLEC9, SIRPB2, SLA, SLAMF6, SLC12A6, SLC1A3, SLC6A12, SLC7A7, SLC7A8, SLCO2A1, SLCO2B1, SMIM14, SNAP23, SORCS1, SPARCL1, SRGN, SRPX, SSH2, STOM, STON1-GTF2A1L, SUSD5, SWAP70,
TBXAS1, TGFBR2, TGIF1, TLR2, TMEM140, TMEM198B, TMEM204, TMEM35B, TMIGD3, TMT1A, TNFSF12-TNFSF13, TNFSF13, TNS4, TRIM35, TRIM4, TSPAN7, TXNIP, TXNL4B, VIT, VNN1, VSIG4, WASF3, WDR81, YPEL2, ZNF648

Down-regulated or lower (250):
BP-21201H5.1, LZTS1, KITLG, LMNA, LRRCC1, RPL17-C18orf32, ANKRD29, NUTM2A, GBP1, TBC1D7, RP11-834C11.7, POLR1A, FREM1, PLCZ1, TRIL, ABCB4, MYEF2, BRCA2, KIF18A, RPGRIP1L, PLAGL1, CEMIP, ZNF680, TRAP1, APLNR,
FAT1, IGFL2, FLNB, LRRC7, NFIX, TTC8, EXT1, SSPN, TNFRSF11A, TICAM2, GUCY1A1, UCP3, ITGA4, MXRA5, NRXN3, TUBGCP5, SCLT1, LIMA1, SERTAD4, TCERG1L, LRRC8B, PALMD, AC010547.9, CKMT1B, JHY,
STRC, DPP6, MAGED1, PIEZO2, GBP6, SKA3, NPR3, PPIL3, KCNA2, LGR6, FAM184B, POSTN, SCIN, STEAP2, SPRED1, B4GALT6, CATSPER2, GUCY1A2, ZGRF1, MARCKS, NCKAP5, FAM27E3, MS4A2, FKBP14, ZNF43,
NRG1, SLIT2, RP11-111F5.2, SGCD, CDR1, PHACTR2, ABCA10, RP11-136C24.3, F8A1, FGF7, APOBEC2, ROBO2, TRPM1, KCNG4, AL928654.7, COL15A1, RMI1, PLET1, TMEM200C, ORC1, CTNNAL1, B3GALNT2, AQP1, MDGA2, SORD,
RP11-504P24.3, FANCC, CH17-258A22.4, FOXE1, CAPN5, POLQ, KCNH8, HGF, PLPP2, ZNF267, ATAD5, DIO2, RAD51, SPAG17, ARNT2, EFNB2, SCN4B, CCDC170, RALGPS1, FANCA, TSLIG3B, TNFRSF13C, L3HYPDH, AICDA, MAPK15,
SAXO4, NEK11, TBC1D3L, MMP16, PREX2, ENAH, ZNF440, HDC, PSD3, HLTF, SEZ6, RAB26, ENC1, PER3, PARGP1, XDH, CH17-296N19.1, SEMA3D, CARINH, NAV3, BRIP1, RP11-159D12.5, RP11-568K15.1, UGT1A2P, RBM14-RBM4,
SYT9, TSPAN11, CDH3, TEDC1, CREB5, SEMA3C, NUP210, NMI, ENTPD7, PMP2, TENM2, NAALADL2, SV2B, AKAP6, UHRF1, MPP4, DNAI3, MUC20P1, TRO, IGFN1, EME1, AHR, ATP2B2, CALML3, NPEPL1,
ZNF385D, GJB6, AZIN2, CLDN18, ARL17B, ZNF367, IFI44L, RUNDC3B, EGFEM1P, COX7B, TBX18, PLXNC1, DHCR7, DDX25, RASSF10, SULT1A3, HELLS, CISH, DCT, SHANK1, LEKR1, NUCB2, PARP14, SYNJ2, ANGPTL1,
SEC16B, TYMS, NREP, NBPF26, EEIG2, TPPP3, CCDC88A, ALOX12P2, GRK7, LRFN5, CLSPN, LIMCH1, MYBL2, PER2, SNRPA1, CNTNAP3, DZIP1L, SMC2, PCDHB13, CXCL12, TCF4, IL3RA, RAD51AP1, PRKG1, CDHR3,
ZNG1E, LAMA4, DKK2, ZNF624, NRP1, AC011330.5, ANK2, MCM10, CLDN2, MSH3, SPATA18, FAM182B, DIAPH3, CFAP45, PI15, SLC2A3P4, KDELR3, SMARCA4, LSM12P1, PPFIA4, ITGA11, VWC2, TCERG1, ANXA1, CKMT1A

Gene list: Glucocorticoid Induced Signature Skin GSE120783 5
Study: GSE120783
